Gene list: CRCGN015_HEPG2_48H:O09
Species: Homo sapiens
Database: Harmonizome dataset Carcinogenome Chemical Perturbation Carcinogenicity Signatures
Description: indometacin 11.07 um perturbation at 48 h in HEPG2 (Carcinogenome)
Set type: small molecule perturbation
Association: gene-small molecule perturbation associations by differential expression of gene following small molecule perturbation
Measurement: gene expression by L1000 assay

Increased expression (13):
NR3C1, SMIM40, PLSCR3, PPOX, SLC75A1, PEX11A, AKT1, IKBKB, CUTA, RING1, ATP6V0B, MOSPD3, RCC1L

Decreased expression (3):
KIF20A, CXADR, ALDH1A1
